Organism: Homo sapiens
Source: Enrichr library LINCS L1000 Chem Pert
Set type: genes differentially expressed after treatment with a drug or compound
Resource: https://clue.io/

Up-regulated or higher (38):
CCND1 USP6NL DDIT4 HACD1 PHLDA1 PPBP PTGER2 NPR3 PIP5K1B UCHL1 CITED2 ODAM AQP3 TRIB2 RBP1 SLC26A2 VCAN ZMYND11 NIBAN1 TNNT1 ID1 SULT1A1 TSPAN7 FOLR1 CSTA
MAL PITX1 CST1 LAPTM4B S100A8 CEMIP NR2F1 ASNS NFE2L2 IFRD2 PHGDH IQGAP1 PRKCQ

Down-regulated or lower (45):
RGS5 PCP4 COLEC12 CEP15 CP NFIB NRN1 ARHGAP29 EFNB2 ZNF589 NTRK2 VDAC1 EGLN3 STC1 VWF HMGCS1 ISG15 CXCL10 SASH1 SPARCL1 MMP9 SC5D RRP12 IGFBP3 PBX3
MGP AGTR1 SLC39A6 STAT1 FAM107A HILPDA SPAG4 CA9 COXFA4L2 CXCL9 GPNMB TNC KLF4 IFI27 CA12 SCD S100P ARHGDIB STOM BLNK

Set: LJP007 HA1E 24H-tyrphostin-AG-1478-10
